Organism: Homo sapiens
Source: Harmonizome dataset LINCS L1000 CMAP CRISPR Knockout Consensus Signatures
Set type: gene perturbation
Association: gene-gene associations by differential expression of gene A following perturbation of gene B
Measurement: gene expression by L1000 assay

Increased expression (250):
SCGB2A1, SNAP25, XIC, SCGB1D2, AMDHD2, STK10, MUC16, IFI27, PEG10, FCGBP, IFIT1, CEACAM1, SST, SLPI, SCGB2A2, IGF2BP3, DEFB1, IFI44, STMN2, IFI44L, ABCG2, MEN1, MX1, NEFH, ARID4A,
ACTG2, ACTA2, MDK, FRS2, TGFBR3, RB1, ALDH1A3, SPON1, GPM6B, SPINK1, LCN2, F2RL1, SERPINA5, EDN3, BCAT1, CRABP2, ASRGL1, GATM, PODXL, IFI16, KLK8, NFATC3, PEG3, FAM107A, CHGA,
PLP1, SGCE, TFRC, ME2, MEIS2, EYA2, RCAN1, MEIS1, MATN2, CAMK2N1, KCTD12, MECOM, ALOX5AP, NEFM, XPO7, L1CAM, SPARCL1, CLDN8, DKK1, SERPINA3, INAVA, CHGB, EHF, APOD, C7,
RAB11FIP1, TSPAN8, FLNA, OLFM1, AKR1B10, TCF21, HSPA2, GATA6, CALB1, B4GALT4, ASS1, CALML5, RBMS1, CLDN10, TFAP2C, PDZK1, GREB1, SLC2A5, LGALS1, ITM2C, SYT1, ANXA2, AGR2, DMD, SERPINB2,
CAPN3, ATXN1, NSG1, PKP2, PBX3, ABCA8, EMX2, TAC1, C14orf132, IVNS1ABP, FXYD3, KRT13, WWTR1, DAPK1, GJA1, TACSTD2, PLK1, DDX11, ITGA6, MID1, HERC6, PMP2, SLC26A3, PNMA2, PDE4B,
ADGRL2, TPH1, PAPPA, GSTA1, SH3YL1, MEG3, MVP, RARRES1, RUNX3, ADH5, GPM6A, GPC3, ZNF185, ANK2, INA, FABP7, KLF6, AHCYL1, HERC5, KLK7, QPRT, RAB25, COL15A1, PROM1, PHF11,
IDH1, FNBP1, DES, COL4A5, FMO1, CHEK2, TMPRSS4, NPTX2, DDX21, FHOD3, ADH1B, BMPR1A, CRYBG1, BCAR3, SMC1A, B4GALT6, DPP4, OLFML3, CLEC2B, EPCAM, KLK11, TUSC3, CYBA, CALD1, PPP3CA,
PDZD2, OSR2, LCP1, MPPED2, CLDND1, ATF3, AZIN1, GATA4, MAP2K6, PLCB1, AMMECR1, ALPP, VTCN1, SRPX, CXADR, ACSF2, IFIT3, AOC1, LGALS13, GALNT12, GPATCH8, FABP1, OGN, KCNAB2, UGT2B17,
SLC12A1, RET, RFTN1, LGALS9, DNTT, FLRT3, MUC5B, ISG15, FERMT2, GDI2, FOXL2, MPZL2, FOLR1, DZIP1, SLC7A11, S100A7, HOMER1, JAM2, TKTL1, ATRX, GCG, CHODL, PAPSS2, ATP5F1C, CLCA4,
HOXB7, ALDH3B2, NELL1, PTHLH, ADAM28, BRINP3, KDM6A, TSPAN1, BEX1, CEACAM7, LTF, USP18, MUC1, BBOX1, B4GALT5, PRNP, KLK5, CA2, PTCH1, FCER2, LRRN3, DCTN4, CYTL1, TJP3, PRSS12

Decreased expression (250):
CHP1, CXCL9, RPS4Y1, LYZ, ID1, VCAM1, TGFBI, NPY1R, BGN, CSF2RB, CST3, ASPN, KRT18, EIF1AY, TLCD3A, RAB13, EIF5A, TLR4, COL11A1, KDM5D, TIMP1, CXCL13, MMP9, MT1E, NNMT,
NUPR1, SCD, IL7R, THAP11, FPR1, RFC5, ADIRF, BASP1, MICAL2, IDO1, XYLT1, FUCA1, ACSL1, COQ8A, SLC25A14, ZNF91, GPNMB, ZBTB16, SERPINE2, CLEC7A, LRRC15, H1-0, SGK1, MT1F, MT1G,
PRKAR2B, EPHX1, IARS2, TNFAIP6, LSM5, GZMK, TXNDC9, CYP2B6, PLS3, SLCO4A1, CTSZ, DYNC1LI2, UAP1, ITGAV, ICA1, MT1H, TSPOAP1, CCL19, COMP, PPIB, MINDY1, CCP110, KCNS3, RELB, ACADVL,
MT1X, DNAJA3, NPM3, INHBA, SOD2, PDIA3, HGSNAT, TMEM158, ADGRF5, DHCR24, BTF3P11, AZGP1, EFNB2, PLA2G7, SIRT3, TES, AMIGO2, CAVIN1, GUCY1A1, TNFAIP8, CD4, CPB1, VEGFC, SLC37A4, CKS2,
SAT1, SPOCK1, SIDT2, TMEM45A, CHI3L1, PCDH17, IGSF6, CTSB, CD2, NOTCH2, CCDC92, NMU, ALDH2, RPA3, IL32, TIMP3, HIRA, MYB, GLUL, MAF, F12, TAX1BP3, PTGS2, ENPP1, KDELR3,
CAMKK2, SLC19A2, MRPL40, SDC2, FKBP10, DDX3Y, P2RY13, PIGT, PASK, RETREG1, TMT1A, DIP2A, R3HDM4, SAP30, MCOLN1, PLIN1, AXL, UROD, NPRL2, FYB1, MT1M, DIXDC1, F5, RIPOR2, CCL18,
GIMAP6, PTMS, CD38, FADS1, ACP5, TFF3, DDR2, CLEC4A, PF4, GSTT1, SERPINA1, CRLF1, CCL21, MIOS, APOC1, SULF1, SDC4, BCAT2, PAN2, NFAT5, CD84, PIK3IP1, LMNA, COL10A1, ADRB2,
FAM13A, PRKACB, RTN3, GIMAP5, LOXL1, VKORC1, CSRP1, LRIG1, REXO2, PRKCZ, SNX10, PTK2, GNG11, WASHC3, PLOD2, CREBL2, SPAG7, PSMD2, DEPP1, PHF20, PPT1, C2, SLC12A2, NFATC1, ALCAM,
WBP1L, TBC1D4, RHOB, TIMM22, SH3BP4, SERPINF1, GTF2IRD1, CYBB, MAFB, MCUB, ATP6V0E2, TPST2, PLAAT3, TEX2, ZNF512B, C11orf68, C1QB, LOXL2, MARCKSL1, PLA2G2D, HNRNPA0, TARP, CD9, DPM3, TMEM106C,
MAN2A2, CTBS, PELO, TXNIP, TLR2, SEC11A, P3H2, NOTCH3, DRAP1, ARG2, MGAT2, TPSAB1, TNS2, WIPI2, GNG10, KANK1, ADAM9, FLJ22184, FIS1, PRELP, MAN2C1, MT1HL1, PLD3, MET, TSPAN4

Set: OGA
Link: https://ncbi.nlm.nih.gov/gene/10724
